# co-dergocrine mesilate-2136

Organism: Homo sapiens
Source: Enrichr library Old CMAP
Set type: genes differentially expressed after treatment with a drug or compound
Resource: http://www.broadinstitute.org/cmap/

Up-regulated or higher (100):
- ANXA2 (annexin A2)
- ANXA2P2 (annexin A2 pseudogene 2)
- ARHGEF40 (Rho guanine nucleotide exchange factor 40)
- ARL4C (ARF like GTPase 4C)
- ASAH1 (N-acylsphingosine amidohydrolase 1)
- AVIL (advillin)
- AXL (AXL receptor tyrosine kinase)
- BIN1 (bridging integrator 1)
- CAMSAP2 (calmodulin regulated spectrin associated protein family member 2)
- CBLB (Cbl proto-oncogene B)
- CBX8 (chromobox 8)
- CCL20 (C-C motif chemokine ligand 20)
- CCL22 (C-C motif chemokine ligand 22)
- CCNG2 (cyclin G2)
- CD38 (CD38 molecule)
- CD86 (CD86 molecule)
- CDKN1C (cyclin dependent kinase inhibitor 1C)
- CDS2 (CDP-diacylglycerol synthase 2)
- CHN2 (chimerin 2)
- CLCN4 (Cl-/H+ antiporter 4)
- CREM (cAMP responsive element modulator)
- CSF2RA (colony stimulating factor 2 receptor subunit alpha)
- CSGALNACT1 (chondroitin sulfate N-acetylgalactosaminyltransferase 1)
- DDAH2 (DDAH family member 2, ADMA-independent)
- DNAH17 (dynein axonemal heavy chain 17)
- DOCK4 (dedicator of cytokinesis 4)
- DUSP1 (dual specificity phosphatase 1)
- DUSP4 (dual specificity phosphatase 4)
- EFNA4 (ephrin A4)
- ENTPD1 (ectonucleoside triphosphate diphosphohydrolase 1)
- FADS3 (fatty acid desaturase 3)
- FAM114A1 (family with sequence similarity 114 member A1)
- FAM13A (family with sequence similarity 13 member A)
- FAM76A (family with sequence similarity 76 member A)
- FLRT2 (fibronectin leucine rich transmembrane protein 2)
- FOXO1 (forkhead box O1)
- FTH1 (ferritin heavy chain 1)
- FTH1P5 (ferritin heavy chain 1 pseudogene 5)
- GABARAPL1 (GABA type A receptor associated protein like 1)
- GEM (GTP binding protein overexpressed in skeletal muscle)
- GNG11 (G protein subunit gamma 11)
- GNRH1 (gonadotropin releasing hormone 1)
- GPR183 (G protein-coupled receptor 183)
- H2AC6 (H2A clustered histone 6)
- HLA-DMB (major histocompatibility complex, class II, DM beta)
- HLA-DRA (major histocompatibility complex, class II, DR alpha)
- ICOSLG (inducible T cell costimulator ligand)
- ID3 (inhibitor of DNA binding 3)
- IFI30 (IFI30 lysosomal thiol reductase)
- IL10RA (interleukin 10 receptor subunit alpha)
- IQSEC1 (IQ motif and Sec7 domain ArfGEF 1)
- ISG20 (interferon stimulated exonuclease gene 20)
- ITGAV (integrin subunit alpha V)
- KIAA0513 (KIAA0513)
- KYNU (kynureninase)
- LILRB3 (leukocyte immunoglobulin like receptor B3)
- MAPK8IP3 (mitogen-activated protein kinase 8 interacting protein 3)
- MED25 (mediator complex subunit 25)
- MEF2C (myocyte enhancer factor 2C)
- MFAP3 (microfibril associated protein 3)
- MINK1 (misshapen like kinase 1)
- MLLT10 (MLLT10 histone lysine methyltransferase DOT1L cofactor)
- MTUS1 (microtubule associated scaffold protein 1)
- MX2 (MX dynamin like GTPase 2)
- NBR2 (neighbor of BRCA1 lncRNA 2)
- NOTCH3 (notch receptor 3)
- NR4A2 (nuclear receptor subfamily 4 group A member 2)
- NR4A3 (nuclear receptor subfamily 4 group A member 3)
- OLR1 (oxidized low density lipoprotein receptor 1)
- PCDHGA8 (protocadherin gamma subfamily A, 8)
- PDE4B (phosphodiesterase 4B)
- PDE4DIP (phosphodiesterase 4D interacting protein)
- PLCB1 (phospholipase C beta 1)
- PLSCR1 (phospholipid scramblase 1)
- PLXNC1 (plexin C1)
- POU2F2 (POU class 2 homeobox 2)
- PPARD (peroxisome proliferator activated receptor delta)
- PPP1R16B (protein phosphatase 1 regulatory subunit 16B)
- PRKAG2 (protein kinase AMP-activated non-catalytic subunit gamma 2)
- PTBP3 (polypyrimidine tract binding protein 3)
- RASAL1 (RAS protein activator like 1)
- SAT1 (spermidine/spermine N1-acetyltransferase 1)
- SDC2 (syndecan 2)
- SEL1L3 (SEL1L family member 3)
- SGK1 (serum/glucocorticoid regulated kinase 1)
- SH3TC1 (SH3 domain and tetratricopeptide repeats 1)
- SIPA1L1 (signal induced proliferation associated 1 like 1)
- SLC16A10 (solute carrier family 16 member 10)
- SPTAN1 (spectrin alpha, non-erythrocytic 1)
- STAT4 (signal transducer and activator of transcription 4)
- THBS1 (thrombospondin 1)
- TIMP1 (TIMP metallopeptidase inhibitor 1)
- TRAF3IP3 (TRAF3 interacting protein 3)
- TSPAN31 (tetraspanin 31)
- TUBB2A (tubulin beta 2A class IIa)
- VPS13D (vacuolar protein sorting 13 homolog D)
- WIPI1 (WD repeat domain, phosphoinositide interacting 1)
- ZBTB20 (zinc finger and BTB domain containing 20)
- ZCCHC24 (zinc finger CCHC-type containing 24)
- ZNF862 (zinc finger protein 862)

Down-regulated or lower (100):
ADAMTS1, ADGRA3, ADRB2, ALDH18A1, BATF3, CCDC86, CCNA1, CD320, CHAC1, CHST12, CLN6, COA4, CTH, CTSG, DDX10, DDX21, DDX31, DEFB1, DHRS9, EBNA1BP2, EEF2KMT, EIF4EBP1, EXOSC5, FLT3, FXN,
GNL3LP1, GPD1L, HDHD5, HMGA2, HOPX, IFRD2, IFT56, INHBE, IRF8, ITGAL, KBTBD11, KCNA3, LGR4, LRRK1, MDN1, METTL8, MLST8, MRM1, MRPL4, MRTO4, MYC, NAT10, NDUFAF4, NIP7, NOC3L,
NOL6, NR1D2, NTSR1, OLAH, PCOLCE2, PCYT2, PDSS1, PFAS, PLCB4, PLTP, POLR1G, POLR3D, POLR3K, PPAN, PRTN3, PSAT1, PSMG1, PUM3, PUS1, PUS7, PYCR1, QTRT1, RNF122, RPIA, RPP40,
RRP1, RRP9, RUVBL1, SEMA3G, SIGMAR1, SLC1A5, SLC39A14, SRM, STRA13, TAF4B, TEC, TERT, THEM6, TIMM13, TMA16, TOMM40, TTLL12, TXLNG, UPB1, WDR12, WDR3, WDR46, ZNF593, ZNHIT2, ZNRD2
